Organism: Homo sapiens
Source: Enrichr library LINCS L1000 Chem Pert Consensus Sigs
Set type: genes differentially expressed after treatment with a drug or compound
Resource: https://maayanlab.cloud/sigcom-lincs/#/Download

Up-regulated or higher (248):
LSM1 GSTO1 SLC17A3 TPM4 COA1 STMN4 PCOLCE BAALC IFIT1 CD48 PRKACB SLC15A2 GHR IFI35 RCAN1 PTPRZ1 LY6E CCNC SERPINB2 SEL1L3 PCSK1N CDCA4 CCNB1IP1 KLK5 VTCN1
DYNLT1 ANGPT1 NQO2 HSDL2 DHRS7 CHSY1 EMX2 CXCL6 TM4SF1 COMMD10 GSTM3 SPARCL1 TNFAIP6 HDDC2 ISG15 ANXA1 P4HA1 RSAD2 ATP1A1 SNX10 NME4 RGS4 SYT1 RWDD1 DUSP11
RNASE1 MARCKSL1 LGALS1 ITGAE ISG20 CGRRF1 CRYL1 HOXC6 KIF5C ADAM28 CXCL10 GJA1 BCL2A1 CETN2 CNIH1 CEACAM1 TIMM9 ESRP1 GMFB LAMP5 OLFML3 ESR1 LIMA1 HOXB7 TXNDC9
WT1 GPR65 IFIT3 C1QTNF3 PDCD10 MRPL58 ACAA1 HERC5 ATP5PB IPO13 CRIP2 RIDA INHBA EIF5A GADD45A ADH5 ADM IFI44 IFI44L OXA1L CASP10 YWHAE GPR171 PRR15L PIP5K1B
GAP43 PDE4B C7 PTPRC SLC39A8 CD58 LPL SERPINA3 SCGB2A1 HSBP1 MX1 ALG5 RHOB STOM ICAM3 MAP7 CA2 NDUFB5 TREM1 CD300A CXCL12 PPP2R3C TPD52L1 ZYX LPAR2
PKM PLTP MMP10 CXCL14 CD2 FASN RBP1 S100A9 HERC6 SLC1A1 ITGB3BP AK4 F2RL1 AQP1 POLB BBOX1 PPA1 DDX60 GREM1 RAB5IF SRPX2 HOXB6 RFC2 MMP13 METRN
GGH RHOC VAV3 CD59 LPAR1 ACSM3 OAS2 SPON1 CLEC2B IL18RAP MYBL2 APIP CFI FOLR1 KLF10 OLFM1 EVA1B MSR1 ADD3 HBB IL2RG STEAP1 HPGDS TMED5 LGALS2
PROM1 TFDP1 MMP1 SELL MDK MLF1 GAS1 CD52 KRT5 ALDH1A3 S100A7 GOLM1 S100A8 PECR PCP4 PSMD10 PCK1 NREP VSNL1 LTF OXR1 IFITM1 MFN1 FMO5 PDCD6
NPM1 GSTA4 MFAP2 RCN2 RASGRP1 FST MAPK9 LAMC2 FABP7 IKZF1 SLC25A13 RIN3 IGFBP4 ELOVL2 THBS1 S100B AMACR MCUR1 NPY1R PDZK1 TNFRSF12A RMND1 PEX2 CRABP2 TSPAN6
HOXB2 MMP11 TNC NHERF1 IFI6 TSPYL5 TUBB6 ATG5 HINT1 APOD TCEAL9 TPBG BCAS2 IGLL1 ECI2 CST1 EIF3E AOC1 SKP1 CDC42 G0S2 TFF3 NDFIP1

Down-regulated or lower (247):
ABCC10, ABCC3, ABCC5, ACTA1, ACTC1, AFF1, AHNAK2, AKAP9, AKR1B10, ANKRD11, AP3D1, APOB, APPBP2, AQP3, ARG2, ASNS, ATP2A2, BIK, BLNK, BMP2, BTG2, C2CD5, CCL20, CCN3, CCNB1,
CDKN2AIP, CERK, CHORDC1, CHST1, CHST15, CLCN4, CLSTN1, CLU, COBL, COL14A1, CPD, CREG1, CRIM1, CRYBG3, CSNK1G2, CSTA, CX3CR1, CXCL13, DAAM1, DACH1, DMTF1, DNMT1, DOCK9, EHD3, ENO3,
EPB41L3, EPHA2, FAM168A, FBXL14, FBXW12, FGA, FGG, FIS1, FKBP11, FRY, FUCA1, GASK1B, GCN1, GNA11, GNAS, GNG11, GOLGA8A, GOLGA8H, GPATCH8, GRIA2, GSR, HAL, HGF, HIP1R, HMGCS1,
HNMT, ID1, IER5, IKBKE, INSR, IRS2, JADE1, JAG1, KCNJ2, KCTD12, KLF4, KLHL41, KMT5B, KRT18, L1CAM, LDB3, LIMCH1, LSM5, LSS, LUC7L3, LUM, LYST, MAF, MAFB, MAGEB2,
MAGED1, MAP4K4, MAST2, MBP, MITF, MKNK2, MLXIP, MOCOS, MS4A3, MSANTD2, MUC5B, MYO5C, NAV2, NBEA, NCAM1, NEDD4L, NEK9, NOTCH2NLA, NPDC1, NPIPA1, NPIPB3, NPTX2, NR3C1, NUMA1, NXF1,
ODC1, OGT, ORM1, OSBPL10, P4HTM, PAWR, PBX3, PCF11, PCK2, PCNA, PCNT, PDGFA, PDLIM5, PDZK1IP1, PEG10, PER2, PIGG, PIK3C2B, PITX2, PLBD1, PLK2, PLPP2, PLXNA1, PLXND1, PMP22,
PNMA1, PODXL, POU2AF1, PPL, PPP2R5E, PPP4R3A, PRDX2, PRKCA, PRKCZ, PRP4K, PRRC2C, PTCH1, PTP4A3, PTPRD, PTPRM, PWWP3A, QPCT, QSOX1, RABEP2, REPIN1, RGS5, RIN2, RPP38, RRAGA, RRBP1,
RRP1B, RSRP1, S100P, SATB2, SCAF4, SCRIB, SETBP1, SIDT2, SIK1, SLC25A37, SLC27A3, SLC29A1, SLC38A1, SLC7A1, SLIT2, SMARCA2, SNCA, SNX1, SORBS2, SPATA20, SPEN, SPINK1, SRRT, STIP1, STK25,
STK26, SVIL, SYNM, TACC1, TACC2, TAX1BP3, TBL1X, TCERG1, TCTA, TGFA, TGFBR2, THAP11, THAP12, TIMM17B, TIMP1, TMC5, TMEM131L, TMEM255A, TNFAIP2, TNFAIP3, TNNC1, TOX, TP53BP2, TRIB3, TSC22D2,
TTN, TXLNA, UBR4, UBR7, UQCR11, USP47, VAMP1, VAMP8, VIPR1, VPS51, WEE1, WIF1, WWC3, XK, ZC3H12A, ZCCHC8, ZEB2, ZFC3H1, ZFP36L1, ZNF318, ZNF512B, ZNF721

Set: Ibuprofen-Piconol
